# Dicer1 KO mouse GSE35844 sample 609

Organism: Mus musculus
Source: Enrichr library Gene Perturbations from GEO
Set type: genes differentially expressed after knockdown, knockout, mutation or overexpression of the named gene
Resource: http://www.ncbi.nlm.nih.gov/geo/

Up-regulated or higher (262):
Ivns1abp, Ndufa8, Emg1, Rpl13, Nhp2, Llph, Cks1b, Tfdp1, Saraf, Psenen, Ctbp1, Polr2g, Hint1, Set, Gmfg, Gm13363, Rpl24, Rpl22l1, Cox6b1, Malat1, Rpl41, 1110038B12Rik, Birc5, Klrb1f, Mapkapk3,
Eid1, Rps2, Gtf3a, Rps14, Pcbp1, Cdipt, Rps19, Tomm6, Sec61b, Ly86, H2ax, Atp5pf, Cox4i1, Rpl7, Clec4a2, Ptma, Mrpl24, Rbmxl1, Sub1, Rpl17-ps10, Slpi, Smim14, Ndufb11, Rplp0, Sod1,
Ftl2-ps, Mrps18c, Gatd3a, Ahcy, Gm12508, Tipin, Gm10335, Cox7a2, Rpl18a, Vps28, Rps17, Npm3-ps1, Fdx1, Rpl27, Syce2, Mrpl18, Odc1, Hmgn2-ps1, Ndufb10, Snrpg, Sp1, Fam107b, Rpl35a, Lamtor5, Tceal9,
Srp72, Hspa8, Ndufa2, Ptges3, Akr1b1, Cox7a2l, Rpl36, Ufc1, Mcts1, Lsm5, Rpl27a, Nap1l1, Anapc13, Gpx1, Slc25a4, Uba52, Hacd1, BC094435, Plac8, Gm8225, Rps4x, Rps7, Amd1, BC035044, Hax1,
Ldha, Oaz1-ps, Gm11847, Snrpf, Rps18-ps6, Rpl14-ps1, Ugdh, Supt16, Atp5mc3, Vcp, Akr1a1, Tes3-ps, Anp32b, Limd2, Impdh2, Rps16-ps2, Bloc1s2, Klhl9, Romo1, Rpl31-ps12, Gng10, Cnpy4, Gas5, Ms4a6c, Ctss,
Snrpe, Srsf9, Snrpd2, Ptp4a2, LOC100505062, Rxrb, Rps24, Rpl38, Lpl, Rpl19, Rpl22, Ftl1, Rpl37a, Fau, Hsp90ab1, Rpl7a, Eef2, Cisd1, Rps11, Bccip, Gm6788, Rab5if, GM3601, Ifi209, Rplp1,
Lamtor1, Rpl10a, Gm10269, Uqcrb, Hmgn1, Dazap2, Rpl26, Snhg6, Rps27rt, Naa38, Rpl28, Cnbp, Atic, Gm12191, Sf3b6, Bhlhb9, Gm9790, Ndufb7, Rps28, Exosc7, Eif3f, Rpl12, Srsf5, Rps9, Rfc5,
Rps5, Hnrnpm, Rps6-ps2, Lsm4, Cd52, Sem1, Ndufb3, Eif4a2, Glrx5, Rpl34, Oaz1, H2ac23, Pclaf, Rps26, Rps27l, 2700079J08Rik, Slfnlnc, Rpl32, Rgs19, Ppa1, Eif1, Rps15, Nucks1, Klf4, Slirp,
Eif1b, Phf5a, Rpl18, Selenoh, Tyrobp, LOC100503055, F13a1, Rps20, Gar1, Hnrnpu, Gm5805, Rpl21, Noazfp, Snhg8, Irf8, Eif5a, Gm5643, Mndal, Rps21, Rwdd4a, Snx3, Mtmr9, Rps10, Hpf1, Xlr4b,
Rps3a1, Nudc, LOC630855, Pfdn6, Rps29, Rpl37rt, Dmac1, Bex6, Atp5me, Gm10709, Atp5mf, Serp1, Chdh, Arpc1b, Blmh, Hsph1, LOC100044627, Lpar6, Rpl36al, Rpl36a, Mtm1, Eef1a1, Rps15a, Rps23, Cybb, Psmc4,
Srp9, Ndufa1, Rpl8, Tma7, Nap1l4, Rplp2, Rpl14, Pnp2, Trmt112, Tmem14c, Snord104

Down-regulated or lower (338):
1110059G10Rik 1200015M12Rik 3930401B19Rik Abhd17b Acbd5 Acot9 Actb Actg1 Actr3 Adam9 Adgrg3 AI467606 Aifm1 Aldh9a1 Alox5ap Ap3s1 App Arhgdib Asah1 Atp5f1a Atp5f1b Atp5pb Atp6ap2 Atp8b4 B2m
B4galt6 Bach1 Baz1a Bcap29 Bpnt2 C78339 Calm2 Calr Capza1 Capza2 Casp1 Casp8ap2 Cat Cbfb Ccne2 Ccng1 Cct2 Cct5 Cct6a Cd164 Cd1d1 Cd24a Cd47 Cd69 Cdk1
Cfl2 Cggbp1 Chchd2 Chchd4 Clic4 Cnep1r1 Cnot6 Cnot7 Cpa3 Creg1 Cst7 Ctnnb1 Ctsg Ctsh Ctsz Cyba Cyc1 Cyfip1 D17H6S56E-5 Ddx1 Ddx39a Ddx3x Ddx3y Ddx5 Dek
Dhx15 Dipk1a Dnajb9 Dnajc7 Dstn Dynlt3 E430024C06RIK Ect2 Eif2s1 Eif3e Eif3i Eif4g2 Elovl5 Emb Emc10 Emilin2 Eno1b Erlin1 Evi5 Exosc9 Fam120a Fam3c Fbxl5 Fcgr2b Fcgr3
Fhip2b Fkbp1a Fndc3a Fndc3b Fth1 Fubp3 Gbp3 Gbp7 Gcnt1 Gdi2 Gfi1 Ginm1 Glod4 Gm10401 Gm13430 Gm16374 GM19420 Gm19579 Gm2710 Gm3150 Gm5526 Gm7334 Gmnn Gnl3 Grn
Gstm1 Gsto1 Gxylt1 Gyg1 H2-Q7 H2-T23 H2az1 H3f3b Hadhb Hdc Hexb Hmga2 Hmgcs1 Hnrnpa0 Hnrnpa2b1 Hnrnpdl Hnrnpk Hnrnpll Hoxa9 Hp Hp1bp3 Hprt1 Hsd11b1 Hsp90b1 Hspa5
Idh3g Ifi30 Ifitm1 Ifitm3 Ifrd1 Igfbp4 Itgav Itgb2 Itm2b Itpripl2 Kat2b Kcnk6 Kdm2b Khdrbs1 Klhl5 Kpna2 Lamp2 Lamtor3 Lbr Lcor Ldhb Lgals1 Lgals3 LOC100503721 LOC100504949
Lonrf1 Lpgat1 Lrrfip1 Luc7l3 Lxn Lyz1 Lyz2 Macroh2a1 Mad2l1 Magt1 Man2a1 Manf Map3k5 Mapre2 MARC2 Mcpt8 Mdh2 Metap2 Mgst2 Milr1 Mmadhc Mob4 Mgat2 Morf4l1 Morf4l1-ps1
Mtpn Myl12a Myl12b Nab1 Ncf1 Ncf4 Ndufv2 Nptn Olr1 P4hb Paip2 Pbk Pcmt1 Pcnp Pdcd10 Pde3b Pdhb Pdia3 Pgam1 Pgk1 Pgrmc1 Pim1 Pla2g4a Plin2 Ppib
Ppid Ppp1cc Ppp4r1 Prdx1 Prdx5 Prg2 Prom1 Psma3 Psma6 Psmc2 Psmc6 Psmd14 Ptgr1 Ptpn12 Ptprc Lars1 Purb Pxylp1 Pygl RAB1 Rab11a Rab14 Rab38 Rab5a Rab8b
Rab9 Ran Rbbp7 Rbm7 Rbms1 Rell1 Retreg1 Riok3 Rnaset2a Rpl11 Rpl39-ps1 Rpn1 Rps6ka3 Rrm2 S100a11 S100a8 S100a9 Sar1b Sarnp Sdcbp Sec11c Sec23a Sec24a Selenop Sell
Septin7 Serpinb1a Sh3bgrl Shisa5 SIGLEC5 Skp1 Skp2 Gda Slc39a1 Slc40a1 Slco4a1 Smad4 Smc4 Snx5 Spcs3 Spn Srgn Srsf6 Stt3a Sucla2 Sypl1 Tab2 Taf9-ps Tbc1d8b Tcp1
Tent4b Tent5a Tgoln1 Tm9sf2 Tmed5 Tmem123 Tmem165 Tmem176b Tmem71 Tmsb4x Tmx1 Tmx4 Tnrc6a Tomm20 Tpm4 Trap1 Trem3 Tsg101 Ttc13 Tuba1a Twf1 Txnl1 Uba2 Uba3 Ube2a
Uqcrc2 Uxs1 Vamp3 Vbp1 Vdac2 Vdac3 Vim Vps4b Xpc Ybx3 Ywhah Zbtb18 Zfp367

Study: GSE35844
